AC-71-VV28_0.01uM
Homo sapiens, Harmonizome dataset NIBR DRUG-seq U2OS MoA Box Gene Expression Profiles

Dose=0.01uM, 2-(4-(2-Chloro-4-((1-(methylsulfonyl)piperidin-4-yl)methyl)phenoxy)piperidin-1-yl)-5-ethylpyrimidine, GPR119 agonist targeting GPR119 (Novartis, 44237714)

Link: https://pubchem.ncbi.nlm.nih.gov/compound/44237714
Set type: drug perturbation
Association: gene-drug perturbation associations by differential expression of gene following drug perturbation
Measurement: gene expression by RNA-seq

Increased expression (1):
- MYL6 (myosin light chain 6)
